Set: Carbidopa (monohydrate)_A498
Species: Homo sapiens
Database: Harmonizome dataset Tahoe Therapeutics Tahoe 100M Perturbation Atlas
Description: Carbidopa (monohydrate) perturbation in A498 cell line (Tahoe Therapeutics)
Set type: drug perturbation
Association: gene-drug perturbation associations by differential expression of gene following drug perturbation
Measurement: gene expression by RNA-seq

Increased expression (100):
CSF1, GLS2, CXCL8, FNDC3B, AKR1B1, PTPRJ, TXNRD1, PABPC1, PTBP3, TOP2A, MYH9, CCL2, NRP2, MSN, ARHGAP26, ADAM17, YWHAQ, ZFP36L1, HSP90AB1, ASPH, SOD2, NRIP1, POTEF, YWHAZ, DDIT4,
SMAD3, PPP1R15B, DNAJB6, ANKRD33B, IRS2, CRIM1, MAP1B, ADAM9, ICAM1, AKT3, LRRFIP2, ABCC1, ARRDC3, HNRNPA2B1, WAC, GBE1, KLF7, XPO1, PKM, DENND2B, ZFAND3, ECPAS, PFN1, TFG, CPEB2,
GPRC5A, LUC7L3, VCAM1, CCNL1, ANKRD11, GSK3B, TNIP1, UBA6, ITGAV, YWHAG, FAR1, USP3, PTK2, NFIB, ECT2, SP3, HSP90AA1, NAMPT, UGCG, KMT2E, MYO10, DYRK1A, NFKBIA, CENPF, ANKRD10,
CDH2, TNFAIP2, G0S2, MBNL2, PRKDC, IBTK, AZIN1, CNOT1, AP2B1, EIF4G2, DLG1, RUNX1, RNF145, UBE2G1, PCBP2, EML4, NCKAP1, TPM3, RNASE1, UBE2H, KDM6A, VCAN, BIRC3, ABTB2, SRPK2

Decreased expression (100):
- FRMD4A (FERM domain containing 4A)
- IGFBP3 (insulin like growth factor binding protein 3)
- HSP90B1 (heat shock protein 90 beta family member 1)
- VIM (vimentin)
- CP (ceruloplasmin)
- SCD (stearoyl-CoA desaturase)
- HLA-B (major histocompatibility complex, class I, B)
- TPT1 (tumor protein, translationally-controlled 1)
- TMSB10 (thymosin beta 10)
- RRBP1 (ribosome binding protein 1)
- RABGEF1 (RAB guanine nucleotide exchange factor 1)
- FTL (ferritin light chain)
- GPC6 (glypican 6)
- TFPI2 (tissue factor pathway inhibitor 2)
- RND3 (Rho family GTPase 3)
- CAVIN1 (caveolae associated protein 1)
- HLA-E (major histocompatibility complex, class I, E)
- RPL35A (ribosomal protein L35a)
- HSPA5 (heat shock protein family A (Hsp70) member 5)
- NDRG1 (N-myc downstream regulated 1)
- APOL1 (apolipoprotein L1)
- TTC3 (tetratricopeptide repeat domain 3)
- GCC2 (GRIP and coiled-coil domain containing 2)
- SPARC (secreted protein acidic and cysteine rich)
- ARL4C (ARF like GTPase 4C)
- RPL34 (ribosomal protein L34)
- ITPR1 (inositol 1,4,5-trisphosphate receptor type 1)
- EIF1 (eukaryotic translation initiation factor 1)
- HLA-C (major histocompatibility complex, class I, C)
- SLC5A3 (solute carrier family 5 member 3)
- MRPS6 (mitochondrial ribosomal protein S6)
- PRKCA (protein kinase C alpha)
- S100A6 (S100 calcium binding protein A6)
- KPNB1 (karyopherin subunit beta 1)
- CD82 (CD82 molecule)
- LAMB3 (laminin subunit beta 3)
- FAM107B (family with sequence similarity 107 member B)
- ABL2 (ABL proto-oncogene 2, non-receptor tyrosine kinase)
- MMP7 (matrix metallopeptidase 7)
- CTSD (cathepsin D)
- BNC2 (basonuclin zinc finger protein 2)
- RSL1D1 (ribosomal L1 domain containing 1)
- TANC2 (tetratricopeptide repeat, ankyrin repeat and coiled-coil containing 2)
- NAV2 (neuron navigator 2)
- PLIN2 (perilipin 2)
- GOLGB1 (golgin B1)
- LOXL2 (lysyl oxidase like 2)
- IMMP2L (inner mitochondrial membrane peptidase subunit 2)
- CALR (calreticulin)
- RPL31 (ribosomal protein L31)
- KCNMA1 (potassium calcium-activated channel subfamily M alpha 1)
- POLR2A (RNA polymerase II subunit A)
- FUS (FUS DNA/RNA binding protein)
- CLMP (CXADR like cell adhesion molecule)
- CD63 (CD63 molecule)
- MT2A (metallothionein 2A)
- BLZF1 (basic leucine zipper nuclear factor 1)
- IFITM3 (interferon induced transmembrane protein 3)
- LHFPL2 (LHFPL tetraspan subfamily member 2)
- SLC22A3 (solute carrier family 22 member 3)
- ACSL4 (acyl-CoA synthetase long chain family member 4)
- RPL38 (ribosomal protein L38)
- RAB2A (RAB2A, member RAS oncogene family)
- EGFR (epidermal growth factor receptor)
- COL5A1 (collagen type V alpha 1 chain)
- ACTG1 (actin gamma 1)
- RAI14 (retinoic acid induced 14)
- SRP72 (signal recognition particle 72)
- SERPINE2 (serpin family E member 2)
- LMNA (lamin A/C)
- IFIH1 (interferon induced with helicase C domain 1)
- COL4A2 (collagen type IV alpha 2 chain)
- FRMD5 (FERM domain containing 5)
- MTDH (metadherin)
- GPC5 (glypican 5)
- OXR1 (oxidation resistance 1)
- ANXA4 (annexin A4)
- HM13 (histocompatibility minor 13)
- P4HA2 (prolyl 4-hydroxylase subunit alpha 2)
- IFI16 (interferon gamma inducible protein 16)
- ANKHD1 (ankyrin repeat and KH domain containing 1)
- VCL (vinculin)
- ZMYND8 (zinc finger MYND-type containing 8)
- ADGRG1 (adhesion G protein-coupled receptor G1)
- RPL37A (ribosomal protein L37a)
- MYO1E (myosin IE)
- MON2 (MON2 regulator of endosome-to-Golgi trafficking)
- SMYD3 (SET and MYND domain containing 3)
- TPM4 (tropomyosin 4)
- SP100 (SP100 nuclear body protein)
- SPOCK1 (SPARC (osteonectin), cwcv and kazal like domains proteoglycan 1)
- RPS8 (ribosomal protein S8)
- ARPC2 (actin related protein 2/3 complex subunit 2)
- PDE4D (phosphodiesterase 4D)
- HERC4 (HECT and RLD domain containing E3 ubiquitin protein ligase 4)
- RPL12 (ribosomal protein L12)
- BICD1 (BICD cargo adaptor 1)
- ZC3HAV1 (zinc finger CCCH-type containing, antiviral 1)
- RPS6KA2 (ribosomal protein S6 kinase A2)
- ARF1 (ARF GTPase 1)
